Organism: Homo sapiens
Source: ChEA3 benchmark signatures
Content: genes that go up after a single transcription factor is knocked out, knocked down or overexpressed (GEO study)

Genes (222):
ABCA12, ABCC5, ABHD2, ACADVL, ACTB, ACTG1, ACTN4, ADGRG6, ADK, AGR2, AHNAK, AKAP13, AKR1C3, ALCAM, ALDOA, AMOTL1, ANK3, ANXA1, ANXA2, ANXA5, AP2B1, AREG, ARL6IP5, ATOSA, ATP1A1,
ATP1B1, ATP6V1A, ATP9A, BASP1, BBX, BCAS1, BNIPL, CAV1, CAV2, CCNG2, CD109, CD24, CDC50A, CDKN1A, CDV3, CHD3, CLDN4, CLU, CMBL, COL4A5, COL5A2, CRYBG1, CSRP1, CST3, CTNND1,
DAAM1, DDX5, DECR1, DKK1, DNAJC10, DSG2, DSP, DST, DSTN, DYNC1H1, ECH1, EEF1A1, EEF2, EEIG2, EIF3E, ELAPOR1, ELOVL2, ENSA, FILIP1L, FLNA, FLNB, FOS, FTH1, FXYD3, G6PD,
GABARAP, GASK1B, GATA3, GLUL, GPRC5A, GREB1, GSN, H1-0, H1-10, H1-2, H2AC19, H2AJ, H2BC21, H3-3B, HIPK2, HSPB1, ID1, IDH1, IGFBP2, IGFBP5, IGSF1, IGSF3, INPP4B, IQGAP1, IRS1,
ISOC1, ITGB4, ITPRID2, JAK1, KIAA1217, KIAA1328, KRT19, KRT80, KYNU, LAMC1, LIMA1, LMNA, LYPD3, MAGED2, MAN1A2, MBTPS1, MCL1, METAP2, MGP, MGST1, MLLT11, MLPH, MORF4L2, MT-CO1, MTDH,
MTRNR2L12, MTRNR2L8, MYH9, MYL12A, MYL12B, MYL6, MYO1B, MYOF, NCOA3, NEBL, NMD3, NOP53, NOTCH2, NRCAM, NUMA1, OSGIN2, PABPC1, PALLD, PAPSS2, PARD6B, PERP, PGR, PIK3R3, PIP4K2A, PKIB,
PKM, PLS1, POLR1G, POLR2A, PPIA, PPL, PPM1H, PRLR, PTPRF, PTPRK, RAB31, REEP5, RFX5, RHOB, RHOC, RPL13A, RPL15, RPL3, RPL37A, RPL41, RPL8, RPS6, RTN4, S100A10, S100A11,
S100A9, SELENBP1, SEMA3C, SFXN2, SLC11A2, SLC25A24, SLC4A10, SLC5A6, SLC6A14, SLC7A2, SMARCA2, SMIM14, SOX4, SPTBN1, SPTBN2, SPTSSB, SUCO, SULF1, SYBU, SYTL5, TACSTD2, TAGLN2, TAX1BP1, TCAF1, TMOD3,
TMSB10, TMSB4X, TNFRSF12A, TOP2B, TOX4, TPBG, TPD52, TRIM33, TUBA1A, TXNIP, TXNRD1, UBC, UBE2H, UBL3, UTRN, VAV3, VCL, WDR72, WWP1, ZMYND8, ZNF217, ZNF703

Experiment: ZNF217 SIRNA MCF7 HUMAN GSE58326 RNASEQ UP
